Organism: Rattus norvegicus
Source: Enrichr library Drug Perturbations from GEO 2014
Set type: genes differentially expressed after treatment with a drug or compound
Resource: http://www.ncbi.nlm.nih.gov/geo/

Up-regulated or higher (174):
Ptprf, Ephx1, Tuba1c, Slc41a2, B2m, LOC100360986, Rps29, Ftl1, Ptma, Eif4g2, Mug1, Tpi1, Hsp90b1, Tdo2, Rpl8, Cps1, Errfi1, Cyp1a2, Mif, Gsta5, Ugdh, Ces1d, Rpl6, Rpl37, Slco2a1,
Phb2, Psma6, Hsp90aa1, Arg1, Pah, Hspd1, Apob, Rps2-ps44, Asl, Atp5mc2, Hsp90ab1, Pzp2, Hpd, Ghr, Cyp2c23, Cyp27a1, Cdc42, Otc, Ttpa, Clta, LOC687048, Aldh3a2, Ctss, Apoa1, Nucb1,
Acsl4, Hba-a2, AA892832, Slc27a2, Slc40a1, Sds, St6gal1, Calr, Uox, C8b, Gstm2, Cd81, Cyb5a, Sult2a6, Acsl5, Rpl19, Lrrc59, RC_AA799406_AT, Dnaja1, Idh1, Cdo1, Pgam1, Xdh, Tuba1b, Clec4f,
Aldh1a7, Serping1, Cat, Fn1, Ttc36, Cyp2d3, Ubc, Cd74, Hbb-b1, Actb, Klkb1, AI176460, Gpx1, Hal, Serp1, Pebp1, Ces1c, Tat, Cst3, Hspa8, Pigr, Echs1, Sec61b, Igf1, Serpind1,
Cbs, Rpl18a, LOC100361259, Rps13, Canx, Psme1, Actg1, Rpl27a, Abcc2, Hspa9, Id2, Pck1, Rps6, Rpl35, Mgst1, Gnas, Ttr, AA800222, RT1-Db1, Ugt1a5, Scd, Nudt4, Acox1, Rps16, Rpl4,
Rps4x, Acly, Spp2, Cyp2a1, Acaa2, Akr7a3, Comt, Ugt2b15, Cyp2d2, Aldob, Sult2a1, RT1-Da, Glud1, Gjb1, Insig1, Ahsg, Prdx6, Cavin3, RT1-CE16, Sord, Cyp4f1, Hacd3, Lipa, Rbp4, Hagh,
Atp5f1a, Mbl2, Adh1c, Prlr, Etnk2, Ddt, Rps26, Cyp4a1, Cyp3a23-3a1, Cyp4a3, Got2, Atp6v0c, RT1-Ba, Rpl39, Lipc, Itih3, Cyp4f4, Eef2, Gamt, Rpl24, Acsl1, Serpina6, L14004, Fabp1

Down-regulated or lower (225):
AA800849 AA892248 AA893260 AA893493 Aadat Abcd3 Acox2 Agt AI102044 AI639076 Akr1c14 Alas1 Alb Aldh1l1 Amacr Ambp Apcs Apoa2 Apoa4 Apoc3 Apoe Asgr1 Ass1 Atp5f1b Atp5f1e
Atp5pb Atp5po Avpr1a Azgp1 Baat Bhmt Bsg C1s C3 C4bpa C4bpb C9 Ca2 Cd36 Cfb Cox4i1 Cox5a Cox5b Cox7b Cox8a Coxfa4 Cp Cpt1a Crip2 Crp
Cth Cyc1 Cyp2a2 Cyp2b3 Cyp2c12 Cyp2c22 Cyp2c6 Cyp2c7 Cyp2d5 Cyp2e1 Cyp3a9 Cyp51 Ddr1 Eif4a2 Eno1 F10 F2 Fabp6 Fah Fasn Fau Fbp1 Fcgrt Fdps Fdx1
Fga Fgb Fgg Fmo1 Fth1 Gapdh Gc Glul Gnmt Gpx4 Gsta3 Gsto1 Gstt2 Gulo Hmgcs1 Hmgcs2 Hp Hpx Hsd17b2 Hsd3b7 Idi1 Igfbp2 Itih4 Kctd13 Kng1
Krt18 Kynu Lcat Ldha Hbbl1 LOC100359613 Cyp2c7l1 LOC100361864 LOC100361879 LOC100363106 Rps24l7 Rpl19l4 LOC100365176 LOC100366233 LOC257642 Serpina3l LOC501503 LOC681517 M13100 Mat1a Mbl1 Mdh1 Mdh2 Mpc1
Msmo1 mt-Atp6 mt-Co1 mt-Co2 mt-Co3 mt-Cytb mt-Nd2 mt-Nd4 mt-Nd5 Mt1a Mtarc2 Mtch2 Myl6b Ndufa3 Ndufb3 Ndufb6 Ndufs7 Nedd8 Ninj1 Oat Orm1 P4hb Pabpc4 Pcbd1 Pdk2
Plg Plin2 Pomp Pon1 Ppdpf Ppia Psap Psmb4 Qdpr RC_AA955600_AT Cd36l1 Rnase4 Rpl10 Rpl17-ps1 Rpl21 Rpl22 Rpl23 Rpl26 Rpl27 Rpl31 Rpl36al1 Rpl7a Rpl9 Rplp2 Rpp21
Rps14 Rps15 Rps17 Rps21 Rps27a Rps3 Rps3a Rps7 Rps8 Rps9 RT1-CE12 RT1-Cl Rt1-ec2 Rup2 S68944 S79304_S_AT Sardh Scd Sdc4 Serpina1 Serpina3c Sftpc Slc10a1 Slc22a7 Slc28a2
Sod1 Spink1 Srd5a1 Sub1 Suclg1 Sult1a1 Sult1b1 Sult1c3 Sult2a2 Tecr Tf Thrsp Tkfc Tmbim6 Tmt1b Tpt1 U49099 Ubb Ube2j2 Ugt2b UGT2B17 Uqcr11 Uqcrc2 Uqcrfs1 X05472
X62325

Gene set: alitretinoin rattus norvegicus gpl85 liver   b gds2385 chdir
Study: GDS2385
